Set: LJP006 SKBR3 24H-canertinib-0.37
Species: Homo sapiens
Database: Enrichr library LINCS L1000 Chem Pert
Set type: genes differentially expressed after treatment with a drug or compound
Resource: https://clue.io/

Up-regulated or higher (78):
- ACP5 (acid phosphatase 5, tartrate resistant)
- AGR2 (anterior gradient 2, protein disulphide isomerase family member)
- AMACR (alpha-methylacyl-CoA racemase)
- ANO10 (anoctamin 10)
- BLNK (B cell linker)
- CD55 (CD55 molecule (Cromer blood group))
- CEACAM6 (CEA cell adhesion molecule 6)
- CEMIP (cell migration inducing hyaluronidase 1)
- CLDN3 (claudin 3)
- DAB2 (DAB adaptor protein 2)
- DEPTOR (DEP domain containing MTOR interacting protein)
- DPP4 (dipeptidyl peptidase 4)
- DRAM1 (DNA damage regulated autophagy modulator 1)
- ELAPOR1 (endosome-lysosome associated apoptosis and autophagy regulator 1)
- ELF3 (E74 like ETS transcription factor 3)
- ELF5 (E74 like ETS transcription factor 5)
- ENPP4 (ectonucleotide pyrophosphatase/phosphodiesterase 4)
- ERBB3 (erb-b2 receptor tyrosine kinase 3)
- ESR1 (estrogen receptor 1)
- EXPH5 (exophilin 5)
- FBP1 (fructose-bisphosphatase 1)
- GALNT12 (polypeptide N-acetylgalactosaminyltransferase 12)
- GALNT6 (polypeptide N-acetylgalactosaminyltransferase 6)
- GATM (glycine amidinotransferase)
- GOLM1 (golgi membrane protein 1)
- GPR137B (G protein-coupled receptor 137B)
- GSN (gelsolin)
- HADHA (hydroxyacyl-CoA dehydrogenase trifunctional multienzyme complex subunit alpha)
- HSP90B1 (heat shock protein 90 beta family member 1)
- HSPA2 (heat shock protein family A (Hsp70) member 2)
- IFITM1 (interferon induced transmembrane protein 1)
- IGFBP2 (insulin like growth factor binding protein 2)
- ITGA6 (integrin subunit alpha 6)
- ITGBL1 (integrin subunit beta like 1)
- KAT6B (lysine acetyltransferase 6B)
- KRT19 (keratin 19)
- LAMP2 (lysosome associated membrane protein 2)
- LCN2 (lipocalin 2)
- LTF (lactotransferrin)
- LXN (latexin)
- MECOM (MDS1 and EVI1 complex locus)
- MFAP5 (microfibril associated protein 5)
- MGLL (monoglyceride lipase)
- MVP (major vault protein)
- MYB (MYB proto-oncogene, transcription factor)
- MYO1D (myosin ID)
- MYO6 (myosin VI)
- NIBAN1 (niban apoptosis regulator 1)
- OLFM4 (olfactomedin 4)
- PCCA (propionyl-CoA carboxylase subunit alpha)
- PCMTD2 (protein-L-isoaspartate (D-aspartate) O-methyltransferase domain containing 2)
- PPM1A (protein phosphatase, Mg2+/Mn2+ dependent 1A)
- PRAME (PRAME nuclear receptor transcriptional regulator)
- RETREG1 (reticulophagy regulator 1)
- RNF43 (ring finger protein 43)
- RTN2 (reticulon 2)
- SCARB2 (scavenger receptor class B member 2)
- SECISBP2L (SECIS binding protein 2 like)
- SELENBP1 (selenium binding protein 1)
- SH3BGRL (SH3 domain binding glutamate rich protein like)
- SLC31A2 (solute carrier family 31 member 2)
- SLC38A2 (solute carrier family 38 member 2)
- SPDEF (SAM pointed domain containing ETS transcription factor)
- SRGN (serglycin)
- TFF3 (trefoil factor 3)
- TMC5 (transmembrane channel like 5)
- TPD52 (tumor protein D52)
- TRIM38 (tripartite motif containing 38)
- TRPM4 (transient receptor potential cation channel subfamily M member 4)
- TST (thiosulfate sulfurtransferase)
- TXNIP (thioredoxin interacting protein)
- VPS28 (VPS28 subunit of ESCRT-I)
- WDR45 (WD repeat domain 45)
- WFDC2 (WAP four-disulfide core domain 2)
- WWTR1 (WW domain containing transcription regulator 1)
- XBP1 (X-box binding protein 1)
- ZIC1 (Zic family zinc finger 1)
- ZNF652 (zinc finger protein 652)

Down-regulated or lower (65):
AKR1B10, ARPP19, ASNS, ATAD2, AURKA, BEX1, BIRC5, BST2, CCL2, CCNA2, CCNB2, CCND1, CD24, CDC20, CDC25A, CDC42, CDK1, CDKN3, CEP55, CKS1B, CLTB, CPE, DCK, DDX39A, DDX3Y,
DHCR7, DLGAP5, EIF1AY, GABBR2, GCH1, GPX3, GTPBP8, GTSE1, H4C3, KIF20A, KRT5, KRT6A, KRT6B, KRT7, LMO3, MAD2L1, MCM10, MT1X, MYBL2, NCAPG, PBK, PDE8B, PEG10, PLK1, PTTG1,
RRM2, SCG5, SCN3A, SERPINB2, SHCBP1, SLC7A5, SPRED2, TGFBI, TNS3, TOP2A, TRIP13, TUBA4A, TUBB2A, UBE2S, YKT6
